Organism: Mus musculus
Source: Enrichr library RNAseq Automatic GEO Signatures Mouse
Set type: genes differentially expressed between conditions of a GEO RNA-seq study

Up-regulated or higher (250):
H1f2, Tctn1, Psrc1, Fth1, Fkrp, Phlda3, Gm8113, Ctsa, AC149090.1, Lilrb4b, Gpr137b, Rnf126, Cd84, Abtb1, Chek2, Gns, Cdc25b, Gdpd3, Btg2, Zfp692, Itpr3, Rsrp1, Hyls1, Ssbp4, Tpx2,
Bora, Pik3cd, Zdhhc14, Kif22, Acp5, Cenpl, Pif1, Plin2, Agrn, Man2b1, Hexa, Cdc42ep4, Matn2, Plek, Sapcd2, Camk2g, Mepce, Sgo1, Gpnmb, P2rx4, Sgip1, Gm38317, Grip2, Ankle1, Mbd6,
Haghl, Depdc1b, Zc3h6, Eif2ak2, Lgi4, Taf1d, Leng8, Mmp17, Ftl1-ps2, Fcgr3, Ccrl2, Arhgap11a, Miip, Kifc1, Mmp12, Ckap2, Grik5, Ftl1-ps1, Ccnl2, Rnf26, Kcna2, Ube2t, Sgo2a, Sox10, Frmd8,
Cntrl, Acsbg1, Gtpbp2, Abca1, Sugp2, Ctsc, Lmbr1l, Zc3h7a, Rbbp6, Msr1, Kmt5c, Naaladl1, Wdr62, Lmtk3, Mertk, Cd68, Abcc3, Inka2, Rbm15, Prkcg, Adam8, Hexb, Spp1, Kifc5b, Aurka,
Lgmn, Laptm5, Ttyh1, Kif20a, Cep44, Pld3, H2ac12, Ftl2-ps, Gas2l3, Tgm2, Cntrob, Ppp1r12c, Grn, Atp6v0d2, Hmgcs2, Troap, Sesn2, Kif18b, Ccnf, Apoe, Kif2c, Plk1, Havcr2, Lipa, Clec12a,
Reep4, Fbxl9, Pomt1, Nexn, C1qb, Slc37a2, Cenpa, Itgb8, Cpne1, Hmmr, Gba1, Elavl4, Itgav, Tle3, Psap, Arhgef39, Dbf4, Xlr3c, Kif18a, Ccng1, Stag3, Niban1, Cdc20, Gm20605, Hjurp,
Gtse1, Trem2, Jund, Stra6l, Socs2, Slc43a2, Rnf169, Csf2rb, Pias4, Phf1, Slx1b, Ddias, Cdca2, Cpt1c, Prr11, Depdc1a, Glipr1, Ly9, Foxd3, Ctsl, Zfyve27, H2ac14-ps, Safb2, Mafb, Mettl25b,
Gpr157, Zdhhc1, Soat1, Sorcs2, Dlx6, Cirbp, Cep55, Dpp7, Pla2g7, Arhgef1, Pidd1, Ckap2l, Ctsb, Kif20b, Creg1, Galns, Gpr37l1, Mroh2a, Kif23, Metap1d, Apod, Slc9a5, 2610318N02Rik, Lyz2, Ccdc92,
Ddit4, Hpcal1, Arl6ip1, Sun2, HIST1H2AP, Bbc3, Tmem259, Kctd13, Uap1l1, Olfml2a, Odf2, Col16a1, Ahnak2, Cplx3, Cdca8, C1qc, Rbm25, Gusb, Ankrd10, Serhl, Rcsd1, Gigyf1, Cd209c, Trp53inp1, Akap8,
Rnf26rt, Tpra1, Mis18bp1, Ints6l, Cenpe, Usp2, Wdr90, Cep85, Pnisr, Mxd3, Plp1, Ovgp1, Sack1d, Cd59b, Tcirg1, Lgals3, Mier2, Sema6c, Zbed3, Pnrc2, Ctsd, H2aj, Slc19a2, Pabpn1, Cdkn1a

Down-regulated or lower (250):
Aacs Abat Abcb10 Abce1 Adamts1 Adra2c Afg2a Aimp2 Alg11 Alg2 Amd1 Anapc4 Ankrd45 Apln Apmap Asb1 Ascl2 Atl3 Azin1 BC034090 Bend3 Bhlha15 Bmpr1a Brix1 Bysl
Cabp7 Casp8ap2 Ccne2 Cdc6 Chordc1 Cilp Copb2 Creld2 Ctnna2 Cyb561 Cyp51 Dhcr24 Dhx15 Dhx9 Dimt1 Dnaja1 Dnajb11 Dnajc3 Dnal1 Dnmt3a Dpy19l3 Dscaml1 Dtl Echdc1 Egln3
Ehd1 Eif2s1 Epha7 Erbb4 Fam120b Fam120c Fam43a Far1 Fbxo30 Fbxw11 Fdft1 Fdps Fgf12 Fignl1 Foxj3 Rgs16 Gfra3 Gm14326 Gm14421 Gm15459 Gm20775 Gm28036 Gm4631 Gm5141 Gmps
Golm1 Gprasp1 Gprasp2 Gtf3c3 H2ac18 Hif1a Hmgcr Hmgcs1 Hnrnpf Hrk Hsd17b7 Hspa5 Hspa8 Hsph1 Hyou1 Idh1 Idi1 Ift122 Ift70a1 Igdcc4 Igfbpl1 Impa1 Ino80c Insig1 Insyn2a
Ints8 Ivd Jpt2 Kcnh2 Kcnh3 Klf10 Klhl9 Lonp2 Lonrf2 Lrch2 Lrrc41 Lta4h Lzts2 Manf Mcm4 Med19 Mettl16 Mfap2 Mfap4 Mgl2 Mims1 Mlh3 Mospd2 Mrpl50 Mrps22
Msh6 Msmo1 Mterf2 Mtmr6 Nampt Ncbp3 Ndn Ndufs1 Neto2 Nifk Nlrp6 Nmd3 Nol11 Nr2f6 Ntng2 Obi1 Ormdl1 P4ha1 Pcdh1 Pcdhb4 Pcdhga4 Pdcd2 Pdhb Pdia3 Pdia4
Pdia6 Pdp2 Pfkfb3 Phf8 Phyhipl Pnma8a Pnma8b Polr3d Ppm1f Ppp1r17 Prkacb Prnd Prps1l3 Ptchd1 Purg Pus3 Pycr3 Rabep1 Ranbp6 Rbm12b2 Rbmxl1 Rnf112 Rnf138 Rnf145 Ror1
Rpf1 Rpp25l Rraga Rrp8 Rtl5 Sall2 Scamp1 Scd2 Sdf2l1 Sdha Sec23b Sfpq Sinhcaf Slc18b1 Slc20a1 Slc25a33 Slc25a38 Slc2a1 Slc35e1 Slc39a10 Slc5a6 Smad2 Smarcad1 Smim10l1 Snx19
Spock1 Sqle Srebf1 Srp54b Srsf10 Srsf7 Ssbp2 Stard4 Stk32b Stt3a Stxbp4 Surf6 Syt14 Syt17 Tada1 Tbccd1 Tdg-ps2 Tfap4 Tfrc Tigar Tmem229b TMEM28 Tmem50b Trib1 Trim44
Tsr1 Tti1 Tvp23b Txndc9 Uck1 Unc80 Usp51 Utp14b Vps53 Wdr3 Xbp1 Zbtb40 Zdbf2 Zfp239 Zfp24 Zfp354c Zfp518a Zfp638 Zfp68 Zfp748 Zfp799 Zfp831 Zfp951 Zfr Zhx1

Set: Transcription-Replication Conflicts Principle Mycn-Driven GSE144285 1
Study: GSE144285
